Gene set: L-750667
Species: Homo sapiens
Database: Enrichr library LINCS L1000 Chem Pert Consensus Sigs
Set type: genes differentially expressed after treatment with a drug or compound
Resource: https://maayanlab.cloud/sigcom-lincs/#/Download

Up-regulated or higher (248):
ACTG2, ADGRF5, ADGRL4, AGO2, AGR2, ALCAM, ALOX5, AMIGO2, ANXA11, APBB2, APOD, AQP3, ARHGEF6, ARPP19, ASPH, BACH2, BAZ1A, BLNK, BMP7, BRINP3, C1QB, CAPN1, CAST, CAV1, CAV2,
CBS, CBX6, CCL5, CCN2, CCR7, CD14, CD2, CD200, CD302, CD52, CD55, CD8A, CDC20, CHD7, CHRDL1, CKAP4, CKB, CLTC, COCH, CORO1C, CREM, CTNND1, CTSZ, CUX1, CX3CL1,
CXCL1, CXCL11, CXCL12, CXCL9, CYFIP2, CYP4B1, DBI, DEFA5, DEFA6, DGKA, DOCK4, E2F5, EDNRB, EFNB3, EIF1AY, ELOVL2, ELP5, EMP2, EPS8L2, ERBB2, ERBB4, FABP5, FABP7, FASN, FCER1G,
FKBP11, FLNB, FLRT3, FOXG1, FST, FSTL1, GALE, GALNT3, GBP2, GEM, GNAS, GNG11, GNLY, GPR171, GSPT1, GSTA4, GZMA, GZMB, GZMH, GZMK, HAS2, HEY1, HPGD, HPSE, HTATIP2,
ID1, ID3, ID4, IL2RB, IL7R, INAVA, INHBB, IRAK1, KCNN2, KCNS3, KDM5D, KIF5C, KLRB1, KRT13, KRT15, KRT19, KRT20, KRT7, LAMP3, LAP3, LCK, LEF1, LSS, LXN, MAGEA4,
MAMLD1, MAP2K4, MAPK1, MDFIC, MET, MOB4, MPRIP, MRPS16, MRTFB, MSMO1, MXRA7, MYH9, MYO5C, NAMPT, NCOR2, NELL2, NETO2, NKX2-2, NME4, NPY1R, NR0B1, NR3C1, NRCAM, NTS, NXN,
OBSL1, OLFM4, OLFML3, OLIG2, P3H2, PCDH8, PDGFRA, PDK4, PERP, PGAP1, PHKA1, PID1, PIMREG, PIN1, PLAAT1, PLBD1, PLSCR3, PNOC, POLG2, POLR3E, PPL, PPP1R14B, PRF1, PRPF8, PSCA,
QPCT, RAB13, RAPGEF4, RASGRP1, REG1A, REG1B, REG3A, RGCC, RGL2, RHBDF1, RIMS3, RND3, RPS4Y1, RRS1, S100A10, S100A8, SC5D, SCD, SCRN1, SCUBE2, SFRP1, SH2D2A, SLC24A3, SLC6A14, SLC7A1,
SLCO4A1, SNX10, SOX11, SPEN, SPINK4, SPOCK2, SQLE, SRC, STAT4, STAT6, STC1, STK26, SVIL, SYNGR3, TACSTD2, TBC1D1, TBC1D31, TBL1X, TCF7L1, TFPI2, TGFBI, TGFBR3, TGM2, THBD, TIAM1,
TM4SF1, TM4SF4, TM7SF2, TMEM135, TMEM158, TMPRSS2, TNC, TOX3, TPD52L1, TSPAN12, TSPAN13, UBL3, UCHL1, USP11, VAMP5, VAPB, VPS51, XCL1, XYLT1, ZBTB10, ZEB1, ZNF22, ZNF586

Down-regulated or lower (244):
ACTB, ADGRA2, ADH5, AFF1, AHSG, AK4, ALDH6A1, ANO1, APOA2, AQP5, ASPA, ASPN, ASRGL1, ATG3, AZU1, BABAM1, BBX, BDH2, BICD1, BPIFA1, BRD2, BST2, C2CD5, CASP2, CCL20,
CCNB1, CCNL1, CD164, CDCA4, CDK18, CFB, CFH, CFI, CHRNA3, CILP, CLDN10, CLEC2B, CNDP2, COL16A1, COL5A1, COLEC11, COMP, COPZ2, CPOX, CRYBG3, CSTA, CTDSPL, CTNNB1, CXCL14, CYBB,
CYP1A1, DAB2, DEGS1, DGLUCY, DIO2, DKK1, DLK1, DMD, DNAJA3, DUSP1, DYRK3, E2F2, EAF2, EIF2S3, EIF5A, ENC1, ERBIN, ERGIC3, ETNPPL, EXPH5, FASTKD5, FKBP5, FOS, FOSB, FTH1,
FTL, G3BP1, GADD45B, GAL, GALNT6, GCA, GCH1, GOLGA7, GOLIM4, GPNMB, GSDME, GSTK1, HBB, HNRNPA1, HNRNPK, HNRNPL, HNRNPU, HP, HS3ST2, HSD11B2, HSPA5, HSPA8, HSPB8, IFI27, IFI6,
IFITM1, IFT20, IGLL1, IL2RG, IL6ST, ITGBL1, JUN, JUNB, KCTD12, KIT, KLF4, KLF6, KLHL2, KRT6A, LAMC2, LAMP5, LARP6, LGALS3BP, LIMA1, LOX, LOXL2, LTF, LY86, LYPLA1, LZTFL1,
MAB21L2, MAGT1, MAT2B, MAX, MBP, MITF, MLF1, MMP13, MOXD1, MSRB2, MTRR, MTUS1, MUC5B, MYBPC1, NDP, NFATC3, NME5, NNMT, NOAZFP, NPM1, NQO1, NR1D2, NTRK2, NUPR1, NUTF2,
NVL, OGFOD1, OSBPL3, OXA1L, PARP12, PCNA, PCTP, PDE1A, PEG3, PHTF2, PIP4K2A, PKP2, PLOD2, PLPPR4, POPDC3, PPIB, PPP1R15A, PRDX4, PRG2, PRKACB, PRKCQ, PRR4, PRSS12, PRSS21, PTHLH,
PTX3, PYROXD1, QPRT, RAB32, RAB40B, RCAN2, REEP1, RFK, RGS2, RGS4, RNASE3, RNASET2, RP2, S100A6, SAP30, SAR1A, SAT1, SCGB2A1, SELENOP, SERINC5, SGK1, SHB, SLC12A8, SLC16A1, SLC26A2,
SLC31A2, SMC1A, SMPX, SMS, SMYD3, SNAPC1, SOX9, SPIN1, SRPRB, SSR3, STAR, STK17A, STMN2, STX3, SULT1C2, SUPV3L1, TCL1B, TF, TFCP2L1, TFRC, THBS2, TIMM9, TINAGL1, TIPARP, TIPRL,
TLR4, TMT1A, TNFAIP3, TRAPPC3, TREM1, TRIM22, TSC22D3, TTC1, TUFT1, TXNIP, UFM1, VAT1, VNN1, WDR70, WFDC2, WT1, YTHDF1, ZBTB35, ZDHHC6
